Gene list: icSARS CoV_0Hour_None_GSE37827
Species: Homo sapiens
Database: Harmonizome dataset GEO Signatures of Differentially Expressed Genes for Viral Infections
Study: GSE37827
Link: http://www.ncbi.nlm.nih.gov/geo/query/acc.cgi?acc=GSE37827
Set type: virus perturbation
Association: gene-virus associations by differential expression of gene following viral infection
Measurement: gene expression by microarray

Increased expression (300):
DERL1, ADAR, KCNA4, CASTOR3P, PDE2A, PPP1R9B, FAM95B1, RBM19, NETO2, AMD1, CXCL2, HMGA1, CABIN1, PRG2, FOSL2, MC1R, ASF1B, LAT, PER2, CMTM1, HES4, ADAM8, PA2G4, CLN3, DNAJB12,
PLAAT1, HNRNPUL1, TOB2P1, OBSL1, HECTD4, PDXDC2P-NPIPB14P, GUSBP1, NPLOC4, NCBP3, THRAP3, C1QTNF12, PARN, CCNB2, CACNA1D, NBPF10, PTPRO, NKD1, FOXQ1, PCF11, GABRE, SH3RF2, PMS2P3, PHKA2, RBM23, NAGLU,
ERBB2, SMYD1, GOLGA3, DUSP14, SAE1, NBEAL2, RNF34, UBE2Q2P1, SLC4A2, ANKRD20A2P, BLTP3A, NAT14, FGFRL1, NECAB3, PRRT2, LRP8, LHX6, MYO1B, GOLGA2P5, DHRS11, CCND1, SPATA31F1, TPGS2, POLR3B, CEMP1,
RNF216, NPDC1, CDC6, ZNF195, GCAT, RHOT2, UBAP1, SON, MAGEF1, ETS2, UBE2Z, SGSM2, CLEC4C, SMG1, ANP32B, DGCR8, KIF26A, PKD2L2, ABCF1, MAN2A2, DLGAP4, VPS51, SEC31A, BIN2, RRAGA,
SERP1, USP36, GDF11, CDK9, PDLIM7, MYOF, MCRIP1, CATSPERQ, ABHD2, ARF1, SPRY2, MTMR1, LINC00467, RNF19A, ANGPTL5, FDXR, RALBP1, XPNPEP3, KLC4, IREB2, EPS8, DMBT1, RASAL1, ADGRE2, SOX14,
IER3, BCL2L15, UBIAD1, SUN1, LOC100190986, PLEKHA6, CPT1A, SLC35E1, RAB2B, NICN1, COX6C, RPL23AP53, LOC388242, INPP4A, SERTAD2, DHCR24, RAI1, PES1, APP, PRRX1, MAPKAPK2, SLC12A7, PFDN1, KIAA1652, PRLR,
CFTR, RBM5, B3GNT3, NLRP11, OTUD7B, PRICKLE2, REC8, MYEOV, LUC7L3, EIF2B5, SGMS2, SLC35G5, CD55, ZNF839, DDX39A, DNAJC11, U2AF2, EIF4H, TNNI3K, NNMT, LDHA, ARHGAP30, GBF1, DOK1, CDKN1A,
RBL1, UBE2V1, ADIPOQ, BPESC1, PIAS2, GOT1L1, SFSWAP, VCX3A, ABRA, RHCG, PRR14L, GCNT4, TSR1, GP1BB, AKAP13, RLIM, SDC1, FLJ23867, CSNK2A1, LOC100506544, SEPTIN9, SLC7A5, FANCI, OVGP1, SMPD4,
CSNK1G2, LIMK2, AKAP12, LRRC15, CAPN8, AP5Z1, CYP4F22, DNAH17, VRTN, YWHAG, LOC645513, CCDC9B, UBE2I, SLC2A2, MYO3B, LY6G5B, CAVIN3, WSCD2, CTNND2, GATD3, LRRC37A2, C1D, AHCYL1, YWHAE, FBXL15,
RGL3, GATA5, INTS4, CUL9, ITPKC, SNX29P2, POFUT2, LGALS13, ALDH1A2, NAPA, CLDN3, ZNF580, SSX1, FRRS1, CDCP1, PIP4P2, BCAR1, KLHL17, PCDHGB7, ZP3, WDR45, ATP11A, TET3, GNL1, EEFSEC,
FBXO7, LOC100133050, PCDH8, FKBP8, ENTPD8, KIF1A, CDC25B, CAD, IL13, DENND3, CRYBG2, UBAP2L, LIF, EZH2, CNTNAP2, PALS1, ITPK1, OS9, EXOC5, ACD, GUSB, CCDC116, PPP4R1, TAF1D, FGFR1,
XKRYP7, NBPF11, PRICKLE1, OTUD4, CDC42, MPDZ, HMGB1, MXD1, SST, APBB3, LOC283861, TSPEAR, DZIP1L, CCDC190, SCARB1, CTSK, CNST, ZBTB7A, NF2, MZT2B, UBAP2, MCTS1, CDC34, KRT15, SLC67A1

Decreased expression (300):
LRRC3B LOC100507419 CORO2A SKIL ATF7 DCAF6 CALM1 POTEE MMP12 NMUR1 SUFU DCAF12L1 MKRN2 LCMT2 ZNF780A TMEM108 CCT5 NUDCD2 MED7 TRAPPC6B MAN2A1 TRIM11 APIP MAGEB3 MBD4
PTP4A2 LRRC57 LOC643454 DPY19L1 NEU4 BBIP1 DPPA2 TWSG1 ATP9B CARD16 SPRR2G TOP1P2 PPP6C PSG6 ASZ1 HOXA-AS2 GPN3 CRYGB SLC19A2 SLITRK4 CDKL5 PACRGL FTH1 CASC2 FSTL5
LOC284244 ZNF155 R3HDM1 MNAT1 TMEM154 SPTLC1 PARP1 VPS13D LRRC9 URB2 LIAT1 ZBTB3 MATCAP2 SLC22A5 SRP9 TSC22D2 DCHS1 CALM2 UTP15 NPHP4 MARCKS SCOC TSEN2 MBP GIT2
SCYL3 RECQL C2orf42 PLPP5 GOLPH3L PCDHB1 EFCAB3 NTN4 TTC39A NUDCD1 BIRC3 ERVFRD-1 RCN1 MRPS18B ITGAV SPC25 CCDC82 HEY2 LSM5 SNX25 CEBPB CHERP STX16 ZNF808 GGTA1P
LINC02901 NNT WDR3 GPR37 RAB6C RTCA RBM8A FNBP4 CCN6 ZNF568 FAM217A RGMA SIGLEC12 HSPA2 C1RL PGAP4 DPYSL2 RPL29P2 TAF12 TRIM48 SEC62 AGFG2 SRP54 ATP2B2 TSPY3
EOMES ARID5B BET1 LSM3 H2AZ2 DNMT3B ZFP36L2 PRIM2 CBR4 SHLD1 SUMO2 GSKIP ANKRD46 UBE2V2 ANKRD13C ZNF585A CRYGA MITD1 SPEG SMARCA5 VSIG10 FBXO22 SPAG1 SPMIP8 PADI2
UNQ6494 NFYB FAM20A HTR7P1 ZFP3 ST3GAL3 MFAP3 SLC18B1 SMPX XKR5 NRAP RXRG TOR1B TFAM LRCH2 PARP11 TTTY8 NANOGP1 FGF20 PHOSPHO1 NAIF1 TRIM56 RREB1 PFDN4 ZNF230
ZNF30 RBM45 PRKY RBM34 PPOX TECPR2 OGFRL1 HIGD1A CPSF2 PUS7L PTGES3 PIK3C2B THAP1 CMC1 CXADRP2 TMSB4Y HLF TBCE CLEC1B MAN1C1 OSTM1 MOB4 EIF2AK3 GBP1 C12orf43
NCBP2 NDFIP2 RABL2A LINC02249 JAG1 SEMA5B PIGR RPS6 KBTBD6 MIMS1 PARVA HNRNPA1L2 ECD DCDC1 OSGEP CHRDL2 H2AX SVBP SH3YL1 OAZ1 RUNDC3B PPP2R5C MED28 MPLKIP GP5
SHPRH AP5S1 TRPS1 KCNT1 ACVR2B OR4C1P PIGK RFX4 ABRAXAS2 EXD2 CLEC16A ZXDA IGHG4 DGKD DEPP1 CCDC121 FAM234A CMTM6 LOC257396 ZNF471 MED14 ZNF623 ST18 STYX PFKFB3
SFTPB RMI1 PIGN RGP1 LRRTM4 C3orf38 MYB ZBED8L HAUS3 CRYBG3 DKFZp434L192 ID1 SCN2A ADD2 CCDC93 CACNG2 COTL1 ZNF322 CYP4V2 EXOSC2 TCF21 CLDN5 DNAJC18 CAPN5 ARNT2
ABCA5 SAA2 GPR21 LOC100129397 ARL10 CHMP2B NAA30 FNBP1 ZNF347 IYD ZSWIM9 IFT20 MTA3 METTL13 ACSL4 COL4A5 RIGI RETREG1 SRF LPAR5 GJA1 ZDHHC7 GPR4 BLZF1 EIF4E
